BRD-K41924482_7674034_ASC_24.0_h_10.0_um
Homo sapiens, Harmonizome dataset LINCS L1000 CMAP Signatures of Differentially Expressed Genes for Small Molecules

Set type: small molecule perturbation
Association: gene-small molecule associations by differential expression of gene following small molecule perturbation
Measurement: gene expression by L1000 assay

Increased expression (29):
DENND1B 1060P11.3 S100A8 KIT SFRP4 RHOBTB3 STON1 SPARCL1 TPPP3 TRD COLEC12 MMP9 TCEA2 TCF7L2 LAMP3 KCNJ2 SLC11A2 RAPGEF5 SELENBP1 CLDN8 EPCAM SERPINA1 IRF6 GALNT12 RAB25
OLFML2A NR4A3 KLK5 SFRP1

Decreased expression (41):
ABCC3, ACAT2, AKR1C1, AKR1C2, ALDOA, ANXA5, CLU, CRYAB, CSRP1, CYP1B1, DKK1, DMAC2L, G0S2, GPX3, GSTM3, HAMP, HPRT1, IDI1, IL6ST, KCTD5, MAP1B, MMP7, MPZL1, MYBPC1, NFIB,
NPY1R, OSBPL9, PLAAT3, PTGDS, RAB13, RBP4, RNASET2, RNF167, SCD, STOM, TFPI, TFPI2, TGFBR2, TIMP4, TSC22D3, YME1L1
